Organism: Homo sapiens
Source: Enrichr library LINCS L1000 Chem Pert
Set type: genes differentially expressed after treatment with a drug or compound
Resource: https://clue.io/

Up-regulated or higher (20):
AHCYL2, AMDHD2, ARFIP1, ARID5B, CCDC144A, COPE, DDIT4, ERG28, HSPH1, IGHM, KAT7, NPRL3, NRP1, NUBP2, PAK6, PLS1, RASGRF1, SORBS3, TMEM267, ZNF586

Down-regulated or lower (16):
AKT1 APIP C19orf53 CASC3 CAT CDKN2D CYP3A43 EPS8L2 GM2A GNA11 GYG2 HLA-DRA KRTAP9-9 KSR1 LINC01565 SMNDC1

Gene list: CPC013 VCAP 6H-s1140-10.0
